Cyclosporin A_SK-MEL-2
Homo sapiens, Harmonizome dataset Tahoe Therapeutics Tahoe 100M Perturbation Atlas

Cyclosporin A perturbation in SK-MEL-2 cell line (Tahoe Therapeutics)

Set type: drug perturbation
Association: gene-drug perturbation associations by differential expression of gene following drug perturbation
Measurement: gene expression by RNA-seq

Increased expression (100):
SREBF2, GBE1, ICAM1, SLC39A11, PPFIA1, FLNA, PLEC, IGFN1, PRELID2, SFTPA2, SQSTM1, CHST11, SPAG9, CTTN, MSI2, HSP90B1, ANGPTL4, NDRG1, EEF2, PRRC2C, CANX, PFKFB4, EIF1, TAF15, TNIP1,
CEP250, MYH9, GARS1, OGA, VIM, ASPH, ELL2, BHLHE40, MMP12, PTTG1IP, TPM3, SOD2, SEPTIN9, STK10, FMNL2, KDM5B, VEGFA, MORF4L2, NAMPT, INPP5F, DDX17, NPC1, NGLY1, EP300, HSPA9,
FHIP1A, LINGO2, PRKRIP1, KMT2E, SPTBN1, HNRNPA1, AKAP10, RAB7A, DSCAM, DYNC1H1, ITPR1, CTBP2, FYN, MCTP2, ESYT2, KTN1, PJA2, RBPJ, CNIH3, CAMTA1, WDR45B, MARK3, ANK2, ADAM17, NAV2,
CFDP1, BACE2, MAP2K1, SMG1, UBA6, KDM4C, AP2B1, P4HB, BNIP3L, TRIO, KMT2C, EGLN1, STAT3, NFE2L1, LRRFIP1, PTPRF, RPS3, TM4SF1, ZMIZ1, IARS1, BRWD3, ARRDC3, TCOF1, RABGEF1, TMEM51

Decreased expression (100):
IMMP2L, FN1, FMN1, FRMD5, CCND1, ANKRD1, CDK6, GAPDH, AKAP12, SERPINE2, SIPA1L1, POTEF, IL1RAPL1, TBL1XR1, MAML3, ANKRD28, RAD51B, HSP90AA1, SOX6, FRMD4A, TBC1D5, RUNX1, MACROD2, STAT1, IGF1R,
CTDSPL, HNRNPA2B1, TSC22D2, PARP14, RIGI, TXNRD1, EPB41L2, IFI6, TEAD1, PTPN14, PLSCR1, ZC3H12B, PHF14, SPARC, BPTF, TMSB10, RNF213, GRIK5, SPIDR, ZZZ3, LINC02798, HMGA1, PNPT1, OSBPL10, BICD1,
PMP22, CBX3, CDKAL1, ARB2A, SMC4, EFNA5, ERBIN, MTAP, KIF5C, EIF2AK2, RPS16, CRIM1, MARCHF7, IQCJ-SCHIP1, SMYD3, NRXN3, BCAS3, AKAP9, FHIT, ETV6, RASAL2, PRAME, PCNX4, KCNQ5, MAML2,
ITPR2, FBXL17, G3BP1, FOXP1, ASAP2, PBX3, XRCC6, CENPE, IFI44L, EHBP1, EIF4G2, SYNCRIP, ULK4, BTBD9, ARID1B, WNT2B, SREK1, TCF12, COMMD10, LGALS3BP, RHOBTB3, BRIP1, PARP9, DHFR, SCFD2
